Organism: Homo sapiens
Source: KnockTF
Method: differential expression after knockdown or knockout of a transcription factor or cofactor; direction is not given

Most changed genes, in the source's order (500):
SNORA40, RASAL3, ANKRD44, ZIC1, PLD4, GALNT3, DUOXA1, LGSN, ROBO1, TGFB2, MOGAT3, CTRB2, GARIN1B, KRT27, MGAM, KMO, GC, RBP1, CXADR, KLK7, PKD2L1, CP, LILRA4, HCRT, ALDH7A1,
NCAM1, GGT6, CCDC110, SYT1, C4BPA, DUOXA2, GPR20, C12orf75, DUSP26, DIP2C, LOC338963, MBP, KCNE4, GALNT14, TLR1, DNAJC5G, SLC38A3, NHSL1, TMEM63C, PSORS1C1, GSTA2, PYY2, KRT42P, SPMIP5, ZBTB32,
HBB, UPK3B, CPLX3, HGFAC, FGF1, TNFRSF25, ASB5, ZC3H11D, RAPGEF4, ITGA6, ACTL9, PGLYRP3, DDI2, PPP1R3A, POLR2J2, IYD, AFM, ZNF365, SYN2, DAB2IP, ME3, HBM, CYP17A1, IL10, DPYSL4,
KRTAP5-9, PTPRK, RNF144B, CDC42EP5, OR2A7, SEC16B, RRN3P2, TMEM45B, KCNH8, DOCK5, KBTBD11, C5orf47, SULF2, A4GNT, ALCAM, LYPD5, ROPN1B, KCTD1, FGF19, SYDE1, LAX1, DUSP2, HEPHL1, WWTR1, FER1L4,
TMPRSS2, ZNF793, ITGAL, SHBG, IL24, MATN2, DEMA1, SLC9A3, TMEM176B, MIA, SCGN, HAL, MAP2, MEFV, LY9, NPAS3, GRAMD2A, ARMH1, CNGA3, CHRNA6, PKD1L1, C8orf48, ZNF667, DLL1, FAM41C,
TMEM229B, ANO2, LIPA, RANBP3L, UGT2B7, CIROZ, CGB1, LHX1, WNT16, CACNG4, RBFOX1, MYCT1, BCL2A1, FRZB, KLHL38, TRIM60, EBF1, ALDH3B2, CKAP4, NINL, TRPM8, HTR3C, CC2D2B, DLGAP2, NLRC5,
ABCA9, ZP1, RNF112, GCNT1, PHOSPHO1, DND1, RPL13AP20, OLFM3, SLC6A20, IGF2, FGFR2, HUNK, USP50, FAM43B, TIPE3, WWC1, SYPL2, IL17RD, HOXD4, DPYD, DDO, LMCD1, PLLP, ACP4, ANKRD53,
TPH2, CDH26, ACSM5, TRIM29, ERG, ARMCX4, FAM187B, ARHGEF5, DKK4, CRB1, PSD3, LOC63930, HEG1, IL12A, PRSS22, PARVG, LMO3, ENTREP2, SLC15A3, KIF25, SLC34A1, UNC80, UCN2, KLKB1, TMEM71,
KIR2DL4, C2CD4B, DPY19L2P4, GOLGA6L6, PPP1R1B, STAMBPL1, PROK2, KIF5C, OR1F2P, CRTAC1, DSP, FZD3, PYY, PTGES, ATP2B2, DPYSL5, NLRP10, PALM2AKAP2, FOXD1, HPSE, DTNA, LTF, DGKG, ARHGEF4, LAMC3,
HRG, AK5, GUCY2C, HSD17B2, CXCL10, ARID3C, ARAP2, FCN3, RAB19, ACTC1, EML1, PI15, PLCH2, CDHR4, CELA2A, CYP4F3, CIMIP2B, HSD11B1, CPB2, PRDM12, UACA, ABCC6P1, PM20D1, TTC23L, CYP2W1,
CETP, BBOX1, PRDM8, TPPP2, FAM110C, CXCR3, SERPINA1, LHFPL5, AKR1B10, LOC100129138, OGFRL1, SORL1, CTRC, WDR72, PLEKHG5, NPAS4, CCDC73, MAGED4B, SLC7A4, CD48, COL21A1, SMO, GDPD2, TMEM212, CYS1,
ARHGEF33, POU5F2, EPHB2, SLC26A4, NRXN2, S100A3, GBP3, CLEC10A, ANKK1, SIK1, MYOZ1, IQCF3, CRIP1, TRIM39-RPP21, CHRNE, MAL2, C16orf89, GGNBP1, CEP170P1, TNFRSF11A, BMP4, CDHR3, XPNPEP2, FCAMR, UPB1,
RASL12, CCNJL, IHH, GAP43, SLC9A4, CCL25, EPS8, ADAMTS9, CAMK2N2, HAS1, PPP1R14D, FLJ21408, CASP4, ARHGAP40, HSPB8, FRAS1, DPEP1, GABRR2, SH3BP4, FREM1, NKD1, ADAMTSL1, ANGPTL7, BARX2, IPCEF1,
MFNG, GZMB, UPK1A, CHRNA2, RBPJL, S1PR4, CPM, GLRA1, DENND2A, MPZL2, ALLC, MMP21, ITIH3, SAMD14, SIGLEC7, APOBEC4, GNG2, NCCRP1, SIGLEC15, CDKL4, MMP23A, XKR9, AKR1B15, TIMP2, HSD17B7P2,
RAB9B, TTLL9, EDA2R, TEDDM1, WEE2, NPY6RP, SLC4A8, MYBPC2, NCAN, IL1RN, XCL1, GRIK4, ZNF415, LY6G6C, TCF24, SLC22A14, ACOXL, EPHA2, MSMB, DCN, LYNX1, H2AC14, ESYT3, COLQ, EGR3,
RBMS2, ACTL6B, ST8SIA5, PRSS36, SPRR2A, ANTXRL, PDE6G, OMD, ZFP2, NR5A1, ADAMTS17, LEFTY2, STPG4, HLA-L, LAMA4, PPP1R1C, CDH1, RETREG1, SULT1C2, FAM3D, CLCA1, TWIST1, AGBL4, HLF, ADCY2,
HOTAIR, UBASH3B, LOC440700, SLC4A5, DNAJB14, KCNK6, TLX2, ENPP6, HAVCR1, TIMP4, CD300C, RGMB, RBM44, CD209, EPHX3, N4BP2L1, DUSP15, ANK2, PDE6C, STX19, IRX4, SLC5A11, C1QL1, TMC1, WDR64,
TNFRSF18, KLK14, GDPD4, CYP2A7, LRRC4, TEX13A, EYA2, SERPINF2, SCARNA13, PAQR9, SPEF2, NOX1, LY75, SEC14L3, MSLN, LIM2, MAPK10, CCKBR, BARHL1, PLEKHG3, CNMD, AOX1, CBLC, TTBK1, NLGN4X,
ARHGAP36, ACAN, FBXW12, HTR4, LINC01600, CXorf58, ATCAY, CALB2, TRHR, DEFB103A, ATP8B5P, ITLN1, TH, F2, OR2Z1, SLC9A9, PTCHD3, WBP2NL, CALHM3, PGPEP1L, CTAG1B, KCNJ12, ATP4B, CPNE4, TMEM207,
GPX6, GAB4, DBIL5P2, ABCG2, IRF5, CSRP3, HPGDS, GPC6, S100A7A, PLN, LOC340113, RTL1, SCRT1, ACP3, CCDC85A, PDZD4, FOXN1, GABRG2, PTPRN2, LCN15, MAB21L2, IGSF5, POU3F1, IGFL4, PCDHGA12

Perturbed factor: STAT5A (DataSet_02_182)
